Gene list: CPC013 VCAP 24H-BRD-K66254772-10.0
Species: Homo sapiens
Database: Enrichr library LINCS L1000 Chem Pert
Set type: genes differentially expressed after treatment with a drug or compound
Resource: https://clue.io/

Up-regulated or higher (90):
- AKAP8L (A-kinase anchoring protein 8 like)
- AKAP9 (A-kinase anchoring protein 9)
- ALDOB (aldolase, fructose-bisphosphate B)
- ALOX5AP (arachidonate 5-lipoxygenase activating protein)
- AMZ2 (archaelysin family metallopeptidase 2)
- ANKRA2 (ankyrin repeat family A member 2)
- ANKRD12 (ankyrin repeat domain 12)
- APEH (acylaminoacyl-peptide hydrolase)
- APMAP (adipocyte plasma membrane associated protein)
- APOE (apolipoprotein E)
- APPBP2 (amyloid beta precursor protein binding protein 2)
- ATAD2 (ATPase family AAA domain containing 2)
- ATN1 (atrophin 1)
- ATP5F1D (ATP synthase F1 subunit delta)
- ATP5MJ (ATP synthase membrane subunit j)
- BAG4 (BAG cochaperone 4)
- BLVRB (biliverdin reductase B)
- BTD (biotinidase)
- BTN2A2 (butyrophilin subfamily 2 member A2)
- C11orf71 (chromosome 11 open reading frame 71)
- C6orf62 (chromosome 6 open reading frame 62)
- CACFD1 (calcium channel flower domain containing 1)
- CANT1 (calcium activated nucleotidase 1)
- CASKIN2 (CASK interacting protein 2)
- CCDC59 (coiled-coil domain containing 59)
- CD81 (CD81 molecule)
- CDC14B (cell division cycle 14B)
- CDHR1 (cadherin related family member 1)
- CELF3 (CUGBP Elav-like family member 3)
- CEP72 (centrosomal protein 72)
- CEP85 (centrosomal protein 85)
- CEP97 (centrosomal protein 97)
- CHMP6 (charged multivesicular body protein 6)
- CLN3 (CLN3 lysosomal/endosomal transmembrane protein, battenin)
- CNMD (chondromodulin)
- CRKL (CRK like proto-oncogene, adaptor protein)
- CYP4F11 (cytochrome P450 family 4 subfamily F member 11)
- DCLK1 (doublecortin like kinase 1)
- DDX28 (DEAD-box helicase 28)
- DERA (deoxyribose-phosphate aldolase)
- DICER1 (dicer 1, ribonuclease III)
- DKK3 (dickkopf Wnt signaling pathway inhibitor 3)
- DNAL4 (dynein axonemal light chain 4)
- EDEM3 (ER degradation enhancing alpha-mannosidase like protein 3)
- EP300 (EP300 lysine acetyltransferase)
- ERGIC3 (ERGIC and golgi 3)
- ERLIN1 (ER lipid raft associated 1)
- ESR1 (estrogen receptor 1)
- ETV2 (ETS variant transcription factor 2)
- FEZ2 (fasciculation and elongation protein zeta 2)
- FOXC2 (forkhead box C2)
- GINS4 (GINS complex subunit 4)
- HDC (histidine decarboxylase)
- HFE (homeostatic iron regulator)
- HLA-DRA (major histocompatibility complex, class II, DR alpha)
- HLF (HLF transcription factor, PAR bZIP family member)
- HLTF (helicase like transcription factor)
- HSPH1 (heat shock protein family H (Hsp110) member 1)
- HTR1B (5-hydroxytryptamine receptor 1B)
- HTT (huntingtin)
- ICA1 (islet cell autoantigen 1)
- KBTBD2 (kelch repeat and BTB domain containing 2)
- LOC220594
- LOXL1 (lysyl oxidase like 1)
- LSM14A (LSM14A mRNA processing body assembly factor)
- LYRM1 (LYR motif containing 1)
- MELK (maternal embryonic leucine zipper kinase)
- MPC2 (mitochondrial pyruvate carrier 2)
- MPIG6B (megakaryocyte and platelet inhibitory receptor G6b)
- NALF2 (NALCN channel auxiliary factor 2)
- NPR2 (natriuretic peptide receptor 2)
- NREP (neuronal regeneration related protein)
- P4HTM (prolyl 4-hydroxylase, transmembrane)
- PDE4DIP (phosphodiesterase 4D interacting protein)
- PHGDH (phosphoglycerate dehydrogenase)
- PKP3 (plakophilin 3)
- PMM2 (phosphomannomutase 2)
- POU5F1P4 (POU class 5 homeobox 1 pseudogene 4)
- PRCP (prolylcarboxypeptidase)
- PTK2B (protein tyrosine kinase 2 beta)
- RENBP (renin binding protein)
- SH3BP5 (SH3 domain binding protein 5)
- SLC35F6 (solute carrier family 35 member F6)
- SMC1A (structural maintenance of chromosomes 1A)
- SPACA9 (sperm acrosome associated 9)
- SYNGR3 (synaptogyrin 3)
- TAF4 (TATA-box binding protein associated factor 4)
- UBQLN2 (ubiquilin 2)
- VWA7 (von Willebrand factor A domain containing 7)
- WDR26 (WD repeat domain 26)

Down-regulated or lower (149):
ZNHIT6 PROS1 KARS1 CDKN2D GBX1 ZP2 CRYAB ZNF787 ANGEL2 APBA2 ZNF862 FOLR1 ITGB4 CETN3 ATN1 APAF1 OSBPL7 ANKRD26 FN3K ZMYM2 ARHGDIA ABCA12 NPR1 DLK2 CDR1
MOG KCND2 TLE1 FERMT2 ANXA2P3 AKAP13 CYP1A1 NPY4R IFI44L CAND1 AMH JADE2 DLGAP1 ANGPT2 SRC CAPN2 ZNRF4 CCL18 AKT1 NIBAN1 ERBB2 KIR2DS2 DCTN1 ZSCAN16 IL16
ADORA3 ACSL5 KAZALD1 ADAMTS6 TARBP1 CSNK1G1 CNOT3 DOCK9 HMBS CCDC91 CYLD FASTKD2 MYL9 HAUS7 GPR161 GLOD4 RPL39L ADAM5 PIK3R3 CDC25A CDC14A TPD52L2 INO80B SPTAN1 HNRNPL
CNOT4 CPSF7 PSME1 GYS1 ALDH6A1 LIMCH1 ZNF783 C14orf93 CRK HILPDA GABBR2 ZKSCAN4 ACTL8 NFKB2 PRKACA BECN1 FLAD1 PSG3 CBLB ZNF821 CALM3 DDO ATP5MG ID2 CCDC30
ZNF84 ZPBP ZNF79 FBXO11 NUP210 CDK2AP1 HOXA5 GPER1 ZNHIT2 ZRSR2 FUT9 EML3 FBN1 ZZEF1 DHX38 CHD1 FBN2 ART3 C2CD2 CD4 ACSL3 ZYX GPRASP3 GPRC5B FEN1
ZNF91 AFF1 DICER1 POLR1HASP CHRNA2 DNAJB4 HR44 IGFALS ZNF83 CYP2A7P1 ZNHIT3 BMP2 AOX1 DPT TRAM2 HGF ENPP1 ZSCAN12 KRT31 PLCB3 SLC25A46 CD33 CNOT8 DFFA
